Gene list: Bipolar Disorder 3312 human GSE12654 sample 461
Species: Homo sapiens
Database: Enrichr library Disease Perturbations from GEO
Study: GSE12654
Set type: genes differentially expressed in disease samples or models against controls
Resource: http://www.ncbi.nlm.nih.gov/geo/

Up-regulated or higher (266):
C1orf216, UCHL1, SPAG7, COX7A2, RPL10, GABRB1, BCAS1, HSPA1B, CIRBP, MIF, FAU, RPS16, RPS15A, RPS24, SASH1, GFAP, GPI, RPL3, RNF4, RPL15, RPL24, PSMA6, ZFP36, ATP5PO, QDPR,
RTCB, EEF1A1, TXN, ATP6V0B, YWHAH, RPL17, RUVBL2, RPS25, RPS6, RPL27A, RPS19, APOE, SYT11, PHB2, HSPA8, TMED9, SEC16A, CYB5R3, UQCRFS1, MT1A, R3HCC1, SUGP2, SPARC, PARK7, RPS17,
U2AF1, EEF1B2, COX7C, WIF1, CTNNB1, TPT1, RPL35, RPS5, MT1X, RPL8, GLUL, MIR9-1HG, RPL13, STARD7, MT1M, PCP4, LGALS1, HBB, COX6A1P2, LAMTOR5, TUBB4B, ENO2, CD81, ATP5F1A, ENC1,
LDHB, OAZ1, EEF2, SNTA1, HTRA1, UQCR11, RPL6, TCP1, PSAP, UBE2M, ALDOC, KCNJ4, EIF3CL, UQCRB, RPS11, ARPC2, ATP1A2, FTL, PTN, HNRNPH3, RTN4, GLO1, RPS14, RPL29, RPL36AL,
NPIPB3, KLF9, RPL19, COA1, RPL37, PRDX1, PGD, JARID2, INA, SDC3, PUF60, PLEKHM2, PLPP3, RIMBP2, GAPDH, RPL10A, ANXA6, GAP43, USP12, RGL1, PSMB5, MAGED1, RPS23, H4C3, GPM6B,
RPS20, ATP6V1F, WDR18, RAB5C, ELOB, GNB2, GLUD1, RPS3, SNORA21, AKR1B1, SNRPD2, NDUFS5, NDUFS2, MYDGF, RPS27A, CSRP1, CCNI, HSPB1, EIF3K, VAPA, ENO1, LOC642817, GSTT1, S100B, PEA15,
MBP, EEF1G, DDX5, CAMK2A, CHST1, RPLP2, CLDN10, SETD3, RPS4Y1, TUBB2B, HMGN2, STOM, PSMD10, RPL9, TUBB3, HLA-C, PPIA, BTF3, RPS18, RPL18AP3, ATP6V0D1, APC2, CRYAB, RGS4, MYL6,
RPL31, ABLIM1, MT1H, SELENBP1, RPL23A, UQCRQ, COX8A, PITRM1, RPL22, CYC1, MT1F, RPL32, RPL18, ATP6V0A1, PRKAR1B, SLC25A36, PER1, RPS2, RPS7, CCK, DDIT3, B2M, RAN, WASF3, RPL4,
SLC25A3, RPL30, NDRG1, HSPA1A, COX5B, MAFF, TOMM7, GABARAP, RHBDL1, MT1E, NDUFB8, RPS29, RPL7, ACTG1, ADIPOR2, ITM2B, RPS3A, YWHAB, OTUB1, RPS13, SLC25A46, SPCS2P4, BMERB1, RAC1, COX7A1,
SOD1, ALDOA, TUBA1B, RPL13A, XBP1, RPS9, ALDH6A1, SEC14L1, PSMB1, PDHB, PYGB, NDUFS4, RPL34, ATP5PD, RPL5, HBA1, RPS28, RPL41, HSPA5, CDC42EP4, NDUFS7, RPS15, NIPSNAP1, ERI3, H3-3B,
SDHA, RPLP0, EIF5, RPL28, AP2B1, IFITM3, NFKBIA, RPS12, NME2, RPS10, RPL21, DYNC1I1, HSP90AA1, SPP1, SLC2A3, RPL11

Down-regulated or lower (334):
AASDHPPT, ACO2, ACTR1B, ADAR, ADGRB2, ADGRF5, ADGRL1, AGRN, AKAP11, AMFR, AP2A2, AP3B2, APLP1, ARF5, ARFGAP2, ARHGAP1, ARHGAP4, ARHGDIA, ARIH2, ARL2BP, ARNT2, ARPP19, ARRB2, ASAH1, ATG9A,
ATP1A3, ATP1B1, ATP5ME, ATP6AP1, ATP6V0C, ATP6V0E2, ATP6V1B2, ATP9A, BANF1, BBLN, BEX4, BIN1, BNIP3L, BSG, BTBD2, BTBD8, C14orf132, CA11, CABP1, CACNB1, CACNB3, CACNG3, CADPS, CALCOCO1, CALM1,
CALM2, CALM3, CAMKK2, CAMTA2, CAPNS1, CBX6, CD200, CDIPT, CEP170B, CHD4, CHL1, CHN1, CIC, CLASP2, CLEC3B, CLSTN1, CNP, CNTN2, COG4, COPG2IT1, COX4I1, COX6B1, CPE, CPNE1, CPNE6,
CRIP2, CRTC1, CTDNEP1, CTDSP2, DCTN1, DDR1, DENND2B, DENND4B, DENND5A, DGKZ, DHCR7, DHX30, DLGAP4, DMTN, DNAJB2, DNM1, DOCK4, DPP6, DPYSL2, DYNC1H1, DYNC1I2, EEF1A2, EFR3A, EID1, EIF4G2,
EIF6, ELAVL3, EPB41L1, EPB41L3, EPHB6, EPN2, FAIM2, FASN, FBXO7, FKBP1A, FKBP4, FOXG1, FSCN1, FTO, GABARAPL1, GABBR1, GAS7, GDI1, GIPC1, GLS, GNAI2, GPM6A, GRIA2, GRM4, GSTM1,
GSTP1, HDAC5, HERC2P9, HGS, HINT1, HLA-DRA, HPCA, HPCAL1, HPRT1, HSPD1, HYOU1, ID3, IDI1, IFNGR2, IPCEF1, JUND, KAT2A, KCNAB2, KCTD17, KIDINS220, KIF5C, KLHL9, KLK6, LASP1, LDHA,
LGALS3BP, LMTK1, LOC100294411, LPCAT4, LY6E, LZTS3, MAG, MAL, MAP1A, MAPK8IP2, MAPRE2, MAPRE3, MAST4, MAZ, MDH1, MECP2, MEG3, MGST3, MICAL2, MINK1, MLLT11, MYCBP2, MYH9, MYRF, NACAD,
NAP1L4, NAPA, NARS1, NBL1, NCALD, NCDN, NDUFA1, NEDD8, NOTCH3, NOVA1, NPTN, NPTX1, NPTXR, NRDC, NREP, NRGN, NRXN2, NSF, NUMA1, OAT, OCRL, OTUD4, P4HB, PAM, PCDHGA9,
PCLO, PDE2A, PDE8A, PEBP1, PFDN1, PFN1, PFN2, PGAM1, PGRMC1, PHGDH, PI4KAP2, PIP4K2B, PIP5K1C, PJA2, PLD3, PLOD3, PLP1, PLXNB1, PNPLA2, PNPLA6, POLR2A, PPFIA4, PPP1R11, PPP2R1A, PPP2R5D,
PREPL, PRKAR1A, PRRC2A, PSD, PSD3, PSMD4, PTGDS, PTMS, PTOV1, PTPRN, QKI, R3HDM2, RANGAP1, RAP1GAP2, REEP5, RGS7, RIMS3, RING1, RNPS1, RPH3A, RPL37A, RPL38, RTL8C, RTN2, RUSC1,
S100A1, SCG2, SEC24C, SELENOP, SELENOW, SEMA3B, SF3A2, SGSM2, SH3BP5, SH3GL3, SHC3, SKP1, SLC12A5, SLC30A3, SLC8A2, SMARCA2, SNAP25, SNCB, SNCG, SNRNP70, SNURF, SORL1, SOX10, SPOCK2, SPTAN1,
SPTBN2, SRRM2, SSNA1, SST, STIP1, STMN2, STX1A, STXBP1, SULT1A1, SUMO3, SUPT5H, SV2A, SYN1, SYNGR1, SYNGR2, SYP, SYT1, SYT5, SZT2, TAPBP, TBC1D9, TF, TLE5, TLN1, TM7SF2,
TMEM151B, TMEM184B, TMEM63A, TNK2, TPI1, TRIM2, TRIM37, TSC2, TSC22D4, TSPAN7, TSPYL4, TUBA1A, TUBA3D, TUBB, TUBB2A, TUBB4A, TXN2, UBA1, ULK1, UROS, USP22, USP32P1, VAMP2, VARS1, VDAC3,
VGF, VIM, WBP2, WDTC1, WNT6, YWHAE, YWHAZ, ZCCHC24, ZNF428
